ANXA5
Homo sapiens, CM4AI KOLF21J CRISPRi Gene Perturbation Atlas, Harmonizome

Up-regulated genes (278):
RSPH10B, ZNF708, MROH5, TEX12, FRMPD4, PNPLA1, AWAT1, MCHR2, ZNF669, VWA3A, TTC24, TENT5D, TMPPE, CAPN14, NPFFR1, ZMYND10, PRSS41, PPEF2, GREM2, ACTR3C, SMIM35, CHI3L2, TBPL2, NPR2, LRIG1,
NXT1, TRIM31, SIGLEC1, HIGD2B, TYR, AGXT2, ARMC12, HLA-DRA, LRRC63, ZNF441, MRPL28, HHATL, HAO2, NLRC3, PLCXD3, CD48, ACP2, CSMD3, PCDHGA12, FOXD1, ARHGEF38, TTLL13, MOG, REN, DND1,
AKR7L, GDF9, DNAAF3, CAMSAP2, SYCP2, TNXB, CCNI2, RNASE10, AHCTF1, ELFN2, IFI27L1, ABCA8, TIRAP, ANKRD34A, DNAH2, NYX, ACOT7, IFNE, GPR151, FZD1, NXNL1, OR8A1, RUBCN, PDCD1LG2, IKZF2,
OAS3, PRELID1, OR56B2, SYNGR4, EDN3, TERT, SAA4, ZNF503, MPPED2, GPR52, APOD, OR6C2, IFT70B, KDELR2, NLGN3, CPNE4, FOS, SAG, PPP1R14D, RETNLB, GOLGA8N, ATP13A4, SCUBE3, NOX3, NRG2,
ADRB1, ITPKB, TDRD9, KCNS1, SLC16A10, KCNJ4, NACC2, MYOZ1, PTGDR, CYLC2, PIGZ, SLC6A3, CYP26B1, AIM2, HGFAC, PRR23A, LGR6, EGR2, PMP2, RLBP1, FRMD1, ARLN, IFI6, PEAK3, SH2D7,
H1-6, TRIML2, RD3, C10orf143, FLI1, GSC2, LGALS2, RRAD, FGF7, SLC33A1, LCN2, MUTYH, CMPK2, ZNF556, PPP4R2, PODNL1, ZNF639, DEPP1, FGL2, SPAG6, LMNTD1, SERINC4, ZYX, EPPIN, TTYH2,
CDH13, FAM43B, GOLGA8M, GNG8, ARL4D, QPRT, CLEC14A, ASB15, SPINK4, MRPL42, DCT, SPOCK2, TGM7, TNFRSF17, PTGS1, MTMR14, BTNL9, S100A11, P2RY6, SHISAL2A, CGB2, NRN1, CRYBA1, SMIM42, TMC7,
BCL2L13, CBFA2T3, SNRPA, LRRC73, NRBF2, EVI2A, ROM1, NSUN7, CBX6, MFAP5, NPAP1, FOXC2, SPDYE9, FAM221B, ATOH8, WDR83OS, TLR2, HBEGF, PAK1IP1, ANKRD26, CATSPERD, TMEM39A, FAHD2B, ERFL, SNX3,
NMUR1, IGLON5, HIGD1C, ADGRF1, ADGRA1, PADI1, CCDC9B, GRID1, OR2AG1, MSMP, DNAAF6, NOTUM, SYT5, MAD2L2, ACKR5, DBX1, LRRC46, ALG10B, H4C14, PSMB3, CD226, C2CD4A, PAGE2B, NEUROD2, TRDMT1,
MYH15, MYOM3, ITGBL1, CXCL1, AHCYL1, GPR20, OSBPL6, RWDD2B, ARMC5, TMPRSS11D, VPS33B, FAM151A, FGGY, SLX1B, AZGP1, MTG1, SLC2A2, CSF1R, PODN, LOX, GBP3, GMFG, CFAP61, TAGAP, TEKT5,
GBA2, SPDYA, LSP1, SFR1, GPR50, BNC1, CD80, PRMT5, PDIA2, OR13G1, KRT222, CARD16, RNF113B, C1orf116, OVOL3, C11orf87, EML3, ZNF277, TARM1, GDF10, MYH7B, CHPT1, GK5, TWIST1, PLEKHO1,
ITIH4, IGFBP3, EMC1
